Perturbed factor: BRCA1 (DataSet_02_202)
Species: Homo sapiens
Database: KnockTF
Method: differential expression after knockdown or knockout of a transcription factor or cofactor; direction is not given

Most changed genes, in the source's order (500):
ZFP91-CNTF TH NACA4P IGSF22 PHOSPHO1 CHRNB4 CRHR1 NPNT TMEM212 ZNF827 ANKRD18A FIBCD1 CRISPLD1 C16orf89 DBIL5P2 CPB2 CNTNAP2 SLC6A12 TRPM8 MFAP2 LRFN5 ADAMTSL3 TTLL9 WNT11 SPTBN5
FGF8 PDGFRB SNTG2 PXT1 PSD3 PRRT4 CCDC38 CORIN PDGFRL CPNE6 STON1-GTF2A1L ACTL6B FBXO16 WFDC2 GOLGA6A ODAPH SLC9A9 CYP27A1 PROP1 BMP6 H3-5 SGMS2 C9orf153 NCAN ZNF385D
HBB SLC39A5 SLC4A8 F2 IL12RB1 HOXC11 NPHP1 TGFA CNGA4 WDR38 CADPS ZNF503 MYH6 SERPINB2 WWC1 ATP2B3 EBF1 MTTP CHRFAM7A PSORS1C2 CRIPTO HES2 PROX1 ACTC1 CYP4F12
HLA-A SNORA71B DCDC2 NSG2 ACTL9 DISP3 CAV3 TMEM26 CMTM2 INPP4B NRXN2 AUTS2 FUT5 MARVELD3 FNDC7 RAB9BP1 EBF4 PIK3R5 ANKRD30A MAB21L4 NKAIN2 PRDM16 ARHGAP40 SACK1E PLAC8
TFAP2C GABRB1 OR2T8 SEMA3G CDH1 OTOF NTS CPM TNFRSF11A FAT3 PLEKHG5 SCN4B EFCAB5 SPATA13 COLQ CCL17 RAMP1 AMBP ATP13A4 HTR4 BAIAP2L2 IGFALS PRSS36 KRTAP5-8 EIF5AL1
DDC IMPG1 PRDM6 DHRS9 WLS BICDL2 KIRREL1 CDHR4 SH2D5 TNFSF12-TNFSF13 TMEM63C CHI3L2 PARP8 ADRA1D TMEM171 LPA IL5 MOG CDRT15 BRSK2 ALOXE3 SNORA7B SIPA1L3 IGSF9B OSBPL1A
DDX4 GRAMD1C PSG9 FAM110C PRG4 SARDH RGN GSTT2B PLPP4 LAMC3 COL23A1 MATN4 SH3BP4 MYBPC3 NTRK3 NLRP10 SULF1 ANO2 EML1 ROBO1 FADS6 DUOXA1 MYRF-AS1 CLDN14 APCDD1L
P4HA3 MGAM LY6G6F SLC5A5 CIMAP1B KCNG2 EFCAB6 CDH8 NFAM1 SIGLEC7 DDI2 EPB41L3 C4BPB MYO1B ACE2 CLEC10A ZNF365 DMRTC2 PLEKHG4B LINC02908 SATB1 TAS2R40 TAS2R39 ABCG5 PRR25
APOBEC4 PCSK1 CYP4F3 DIO3 UGT1A8 PTPN3 MACROH2A2 IL7 KCNC1 GLRA1 PPP1R3A MUCL3 SP7 SLC17A8 KLHL33 GJB3 GGNBP1 GBP7 ARHGEF17 FRMD1 RIPOR2 GAGE10 LALBA PLN IL3
CC2D2B PCSK1N LINC03040 CIMIP2B RASL10A KLK14 ANO1 CRIP1 IPCEF1 EDN1 UPB1 LCN15 C4BPA ZMYND15 NCF1B CCDC73 CELA2B CFAP276 BHLHE41 PEBP4 ATP4A KLK15 LEFTY2 CFAP299 LENEP
PYY2 PRODH2 NRN1L FOLR2 RAG2 DNAI7 CP FRY PDE6C EBI3 SLITRK3 TNFAIP6 GUCY2D RGR PTPRK ADAMTS1 PLD4 KLHL30 LINC02915 LOC283038 HP LIMCH1 CHRNA2 HUNK GLDC
ARMCX4 SCARNA16 MGLL PPY HOOK1 SLC13A5 PTGES CDK5R2 FGA ZSCAN4 S1PR5 FAM43B KIF19 CYS1 CLLU1 NBEA SMAD1 SLC2A9 DAAM2 TAS2R38 LRRTM2 ZNF382 SLC25A34 ATP13A5 SLC49A3
CES4A TMEFF1 CRB3 HEG1 IGFBP3 MTNR1A EMILIN3 TRIM6-TRIM34 TRIM29 LIPE ABCA17P TCP11 DNAJC5G SSH3 TREM1 CYP2A7 BCL2A1 SPACA3 EPO C3orf49 CPLX2 ZNF829 ITGAL PLPP1 PDC
FAM187B HNF1A AKNAD1 SLC2A6 KCTD17 LAMA2 DMKN OR2T10 OR14I1 GABRR2 IL24 IHO1 LIPI LOC440700 FZD3 KNDC1 CDKL5 LAMB4 RDH12 A2ML1 HAL NECAB2 NCAM1 TEX56P KIRREL3
SYN3 LY6G5C SOX8 SCGN RAPGEF4 ADA2 SLC8A3 MSI1 FAM163A TMPRSS11D PIGR XIRP2 CCDC141 IHH KLKB1 CDH16 MYO7B ZIC4 ADAMTSL1 OR2Z1 RTN4RL1 MYT1L PCDH18 ANKRD36BP2 LOC284648
GAS2L2 LHX1 NR2E3 CAMK2A TRPV4 GATA6 ZNF488 GUCA1A HRH3 ABCC3 GABRG2 LCT EGR2 ARHGEF4 CNMD ENPP2 PAQR5 PTPRN2 DNAJB8 FSCN2 ENTPD8 ZNF470 RTL1 PKD1L3 SLC17A9
IGFBP2 SCN5A NACA2 NLRP3 ANKRD7 USHBP1 ATP5MGL NOTCH3 CHAD KIF1A SLC7A4 FNTB SLC1A2 GPX6 AMZ1 MAP1LC3A CRYBA2 YBX2 ADAMTS9 REPS2 NHERF4 COPZ2 H2AC21 LEFTY1 FSD1
GPR143 VIP NID2 CLDN22 GPIHBP1 ATP2C2 CEBPA METTL27 SPMAP2 PKHD1L1 SNORA71A NPPA CYTL1 RAB6C MAGEA5P MLPH MPZL2 RBMXL2 PRSS55 LILRB4 DGKI VASH2 SGCB TSNAXIP1 CPLX1
SLC5A11 FGL1 CALD1 ABCA9 PGM1 ESPNL TNFRSF4 TPH2 LOC730102 CPA5 BARHL1 KLK4 CLDN24 SLC36A3 KRT77 FAM180A SEC16B MMP13 FZD6 AKR1B10 PSD2 SH3RF2 HIPK4 NIBAN3 VENTXP1
ARHGAP31 SLC9A7 UNC80 IL17RD RPS6KA2 FAIM2 ECM2 PRSS22 ALG1L1P TBX6 ARMH3 CD48 LINC02145 PLVAP TGFBI ADAMTS20 IL5RA GRP GZMB MS4A13 NKD1 GLRA3 ELF3 KANK3 FAM110B
